Silenced gene: ABTB1
Species: Homo sapiens
Database: CM4AI KOLF21J CRISPRi Gene Perturbation Atlas, Harmonizome

Up-regulated genes (214):
AADACL4, ABCD2, ADAMDEC1, ADGRE3, ADTRP, AHSG, ALG10B, ANKRD34A, ARHGAP15, ARHGDIB, ARHGEF18, ARMS2, ARPC4, ASCL3, ATP6V1C1, AVP, BCL2L13, BTF3L4, C14orf93, C19orf67, C2CD4A, C5orf46, C6orf141, C7orf57, CALR3,
CATIP, CCDC27, CCL15, CD19, CDH15, CDH19, CDRT15, CEND1, CEP152, CEP57L1, CER1, CIMIP2B, CKM, CLDN22, CORO7, COX7C, CST5, CST6, CTRL, CYP4X1, DEFB1, DEFB105A, DISP1, DLK1, DMRT2,
DNAI7, DRC1, DUOXA1, ELOVL3, EMP3, ENDOU, ENTHD1, EPO, ERMN, ERVV-1, ERVW-1, FOXA1, FOXP3, FOXR1, FSD1L, FUT5, GABRA4, GAD2, GALNT15, GCM1, GDF7, GNG13, GNG5B, GOLGA7B, GPD1,
GPR52, GRAPL, GSC, GSTK1, GSTM5, GSTT2B, GSTT4, HAGHL, HK3, HLA-DRB5, HMGB4, HNRNPA0, HTR1B, IDH3B, IGLL1, IL22RA1, IL9R, ISM2, ITK, KLF1, KLHL33, KRT17, LDHB, LEMD3, LPA,
LRG1, LRRC72, MAGEC3, MCTP1, MED20, MED24, MEIS1, MORC4, MRPL30, MS4A7, MTIF3, MYL5, MYMK, MYOM2, MYZAP, NLRP9, NOG, NOP10, NOTCH2NLB, NPFF, NRROS, OR10AG1, OR10G3, OR2AG1, OR2H2,
OR52B4, OR52P1, OR56B1, OXT, PANO1, PCDHA5, PDCL3, PDE6H, PDF, PDZD9, PECAM1, PEX26, PIH1D2, PLPP4, POF1B, PPEF2, PPP1R1A, PRB1, PRG4, PROSER3, PRSS1, PSG4, PTH, PTH2, RASSF10,
RBM45, RGS21, RGSL1, RHCG, RLBP1, RPL21, RPL3L, RPSA2, RSPRY1, RTN4RL1, S100A1, SACK1F, SEPTIN11, SERPINB11, SH2D6, SHCBP1, SIX2, SLC25A52, SLC30A4, SLC35B4, SLC35E2B, SLC38A11, SMAP1, SNPH, SOSTDC1,
SP5, SPATS1, SPI1, SRD5A2, STK25, SYCP1, TAS2R1, TBC1D10C, TBC1D28, TBX2, TBX21, TEKT1, TGM3, TICAM2, TLE4, TMEM203, TMEM271, TMEM87B, TMPRSS13, TNFRSF11B, TRH, TRIM52, TSPAN19, TTC4, TYR,
UROC1, VIT, WDR70, YJU2B, ZBTB3, ZC2HC1B, ZEB2, ZFYVE28, ZG16, ZG16B, ZNF324B, ZNF418, ZNF556, ZNF823
